CARM1
Homo sapiens, Harmonizome dataset LINCS L1000 CMAP CRISPR Knockout Consensus Signatures

coactivator-associated arginine methyltransferase 1. This gene belongs to the protein arginine methyltransferase (PRMT) family. The encoded enzyme catalyzes the methylation of guanidino nitrogens of arginyl residues of proteins. The enzyme acts specifically on histones and other chromatin-associated proteins and is involved in regulation of gene expression. The enzyme may act in association with other proteins or within multi-protein complexes and may play a role in cell type-specific functions and cell lineage specification. A related pseudogene is located on chromosome 9. [provided by RefSeq, Aug 2013] (NCBI Entrez Gene Database, 10498)

Link: https://ncbi.nlm.nih.gov/gene/10498
Set type: gene perturbation
Association: gene-gene associations by differential expression of gene A following perturbation of gene B
Measurement: gene expression by L1000 assay

Increased expression (249):
HS2ST1, HSPA1A, DKK1, TM4SF1, CYP1B1, HERPUD1, COQ8A, SLN, SYNM, KRT19, PRSS21, TACSTD2, METRN, MYBPC1, A2M, MAOB, CHI3L2, ISG15, MAGEA3, RRAS2, DLK1, SFTPA2, AMDHD2, FOLR1, PRKCA,
SORL1, POSTN, RAMP1, IGFBP2, SFTPB, MMP7, NIBAN1, HSPH1, CRIP1, COLEC12, RNPS1, KLHL24, RFTN1, LCP1, HEY1, TIMM22, GRB7, KRT7, GPRC5B, MX1, SH3GLB1, BAG3, TENT5A, HSPB7, DMD,
ANK2, DSP, TFPI, TMOD1, IKBKE, MPDZ, SCRG1, GABRP, NRCAM, SOX9, MALL, MS4A1, MARCHF6, HACD1, IFI44, SOBP, PLIN2, PITX1, TUBB2A, RNF167, ZIC1, CRYAB, PDE4DIP, QPRT, S100A10,
PLOD2, GNAS, FN1, PDE8B, TTN, IL1RAP, SP100, PSIP1, DNM1L, CSRP3, SWAP70, AQP4, PEG3, TSPYL5, NEU1, GREB1, PCSK5, GSDME, CSTB, HOMER1, FOXC1, TIMP1, TIAM1, MYL2, TESC,
RAB29, ZNF395, FXYD5, KIT, DES, H2BC12, TGM2, MTUS1, OAS2, CHRNA3, RASGRP3, ITPKB, LYVE1, MGP, LGALS3BP, IGF1R, TPD52L1, SMS, LTF, TUBB2B, PFKP, IL1R2, ELF5, IGF2BP3, MTRR,
CRYBG1, ARHGAP29, TAGLN2, SELENOF, CHPT1, SOAT1, EIF5, GNG5, GSPT1, ASS1, UBFD1, LY96, TIPARP, PITX3, TMEM100, WIF1, LAMA2, IL1R1, EFEMP1, GALNT12, DRAM1, SLC18A1, MYL1, ABCC3, TNFAIP3,
WFDC1, RNASET2, ARMCX6, NCKAP1, ARHGAP12, DHRS2, CCDC6, LAMP3, SMARCA1, CADM1, EIF5B, PTBP2, PLA2G5, HSPA5, DIRAS3, SYT17, CKM, AKR1C2, IL17RB, IFIT1, CARMIL1, ABAT, CFI, CEBPB, GPR88,
CCT5, RGS10, ANXA11, HERC6, DRC9, ATP5F1E, TSPAN8, IFI27, ATP6V1D, TCAP, FABP7, RRAGD, SAMD9, PLCG2, SLC16A6, KRT15, IFI44L, ST3GAL5, SMPX, GFAP, CNN1, PENK, ALCAM, SFTPC, NKX2-1,
BID, RSL1D1, OSBPL9, DDX11, MXI1, ARF3, BECN1, OXTR, KLHL41, ODAM, LCMT1, ALDH1A3, PODXL, PMP2, PDLIM3, ABCC1, F5, PHF11, ACTN2, BIK, SEMA4C, SLPI, MAP4K4, USP18, GOLGA8A,
BCAS1, ARMCX3, PGC, IFI6, PSME4, NFIB, ACTA1, PPP1R3C, CEBPD, HNMT, DUSP2, HOPX, SLC1A3, POU2AF1, HMOX1, TBL1X, ARID4A, MB, IQCK, MLF1, TNFRSF12A, RARRES1, WNT5A, ACTC1

Decreased expression (247):
S100A9, CXCL14, PRDX2, S100A8, NOTCH1, ESR1, S100A12, CCN2, GAS1, GGH, MAP7, CLC, CDC20, EPHB2, GZMB, HBD, ARG1, OLFM4, ELANE, FIS1, TCF4, SLC39A6, TPSAB1, DACH1, TSPAN13,
CEACAM6, SCNN1A, PLAT, CD9, CLEC11A, GNA11, DEFA4, CXCL9, CD320, BEX1, TBC1D9B, CSNK1E, MYO5C, PCK1, PIN1, SDC1, ANGPTL2, LEFTY1, CDC25B, TNS3, FASN, PF4, CCNF, ADIRF, HBB,
UCHL1, FGL2, SLC38A1, AEBP1, CXCL12, NTS, AOC1, SREBF1, BLNK, CEACAM5, SLC27A2, FABP1, PPBP, CYP4F3, FSD1, APMAP, AZU1, DNTT, NID2, SERPINA1, TST, TIMM13, CXCL10, ALDH3B2, SCGB1D2,
MNDA, CEP15, CAV1, GJA1, EHD3, AZGP1, CYB5A, CYP26B1, AGTR1, VPS37B, TBC1D9, ARHGEF10, LSM7, HACL2, KANK2, CCDC92, VPREB1, TM7SF2, ABHD17A, PER2, MS4A6A, TOX3, EIF3G, BPI, HMGCS2,
AHSP, NPTX2, SLC26A2, NKG7, MUC2, CST7, CEACAM8, TFF3, MAMLD1, COL11A1, ADAMDEC1, PRG2, MS4A3, ZMYND8, CXCL11, SLC6A8, SERPINI1, ASPN, NDUFB7, EPHB4, ZNF423, TMEM45A, DSC1, ISYNA1, TNFRSF25,
PDGFRL, SCAND1, MARCHF2, GNAO1, CLCA1, SERPINB4, LST1, LAMP5, SLC3A1, GREM1, PFKM, CLU, CIAPIN1, FGFR3, PRTN3, OLFM1, MIR22HG, HAL, LMNB2, CDH17, CTNND1, SLC26A3, AKR1B1, TUBB6, STXBP2,
LRRC15, SFRP1, STK10, ENPP4, HNRNPM, RNF138, GZMA, CD8A, PXDN, CACNA2D2, THY1, ALDOC, UGT2B28, TCN1, DCUN1D4, SPRY2, CTSK, NDUFS7, BANK1, RAPSN, GINS1, SCO2, LOXL1, ADH1C, LOXL2,
FCER1A, XPO7, FBN2, DLGAP5, KHK, NDUFV1, NOSIP, ARSL, JCHAIN, NME1, MUC16, CA2, ACKR3, IDO1, ETS2, PTGER4, CNPY3, COL4A3, HMBS, ARHGAP4, NANOG, LTBP4, CPT1A, DCXR, DPEP1,
LRRC17, DDX39A, CD14, QTRT1, CTBP2, HSD11B2, PPP1R13B, BIRC5, COMP, KLF10, FCGR3B, PON3, PPA2, MANSC1, ACAT1, TECR, COL6A2, CCL19, NOVA1, EPB41L3, ATP8B1, DDAH2, FZD2, HNRNPAB, IL7R,
L1TD1, RNASE2, CCR2, SCD, PCCB, CAMP, SERPINB9, AXL, ATP2C2, ADIPOR2, NEBL, CDKN1B, ADAMTSL3, USO1, SYT1, MCM7, CHST1, LDOC1, NAMPT, TBC1D16, SERPINB3, CD177
